# Lorazepam-2000 mg/kg in CMC-Rat-Liver-5d

Organism: Rattus norvegicus
Source: Enrichr library DrugMatrix
Set type: genes differentially expressed in rat or human cells and tissues after a compound
Resource: https://ntp.niehs.nih.gov/drugmatrix/

Up-regulated or higher (318):
Abcb11, Abcb6, Abcc2, Abcc3, Acaa1b, Acaa2, Acox1, Acox2, Acsl4, Acsm2, Acy1, Adh1c, Adi1, Adtrp, Afg3l2, Auh, Ahcy, Ak3, Akr1a1, Akr1c14, Akr1d1, Akr7a3, Alas1, Aox1, Apoa1,
Apoa2, Arg1, As3mt, Asgr1, Tat, Atp5f1c, Atp5f1d, Atp5mc1, Atp5mc2, Atp5mc3, Atp5pb, Atp5po, Bag3, Bcap31, Bckdhb, Bkgd, Bola3, Bpnt1, Bsg, Btf3, C10h5orf15, C1qbp, Cavin3, Cbr4, Cbs,
Ccdc47, Cd14, Cept1, Ces1e, CES5, Chchd3, Chordc1, Ciapin1, Cidea, Cisd1, Cltc, Cmbl, Cmpk1, Comt, Copa, Cope, Cops9, Cox7b, Cpt2, Creg1, Cstb, Ctsd, Cyb5a, Cyb5b, Cycs,
Cyp2c6, Cyp3a23-3a1, Cyp3a9, Dcxr, Ddc, Decr1, Dhdds, Dhtkd1, Dlat, Dmgdh, Dnaja2, Dohh, Dstn, Dynll2, Ebpl, Eci3, Eef2, Eif2s1, Ephx1, Esd, Ethe1, Exosc5, Fads1, Fah, Fkbp1a,
Fmo5, Ftcd, Fth1, Gamt, Gclc, Gclm, Gdi2, Gls2, Glyatl2, Gnpnat1, Gpx2, Grhpr, Grpel1, Gsr, Gsta2, Gstm1, Gsta3, Gstp1, Gstt3, Haao, Havcr1, Hikeshi, Hmgcr, Hmgcs1, Hmgn1, Hmox1,
Hnrnpk, Hoga1, Hpn, Hprt1, Hsd17b12, Hsd17b6, Hspa8, Hspb8, Hspe1, Idi1, Immt, Irak1, Krcc1, Lactb2, Lamtor2, Lgals8, LOC120102456, Lyplal1, Mal2, Manba, Marchf6, Mbl1, Mcrip2, Me1, Mgst1,
Mif, Mphosph8, Mrpl17, Mrpl18, Mrps12, Mrps18b, Mrps30, Mrps7, Msmo1, Myh9, Nae1, Ncln, Ndfip1, Ndufa5, Ndufb8, Ndufv2, Nedd8, Nifk, Ninj1, Nipsnap1, Nit1, Nit2, Nme2, Nploc4, Npm1,
Nqo1, Nudt4, Nudt7, Ola1, Orm1, Osbpl9, Osgin1, P4hb, Pacc1, Paics, Pbld1, Pcbp1, Pdia3, Pdia4, Pebp1, Pecr, Pef1, Pgam1, Pgrmc1, Phb2, Pitrm1, Plin3, Plpbp, Pold4, Pon1,
Ppa1, Ppcs, Ppif, Ppm1a, Ppp2r1b, Ppp4r3a, Prdx1, Prelid1, Prps1, Psma1, Psma2, Psma4, Psma5, Psma6, Psmb2, Psmb3, Psmb4, Psmb7, Psmc1, Psmc2, Psmc4, Psmc5, Psmd12, Psmd2, Psmd4,
Psmd5, Psmd6, Psme2, Psme4, Ptpn21, Rab11a, Rab5if, Rack1, Rad23b, Ran, Rbbp7, Rbis, Rcbtb2, Reep6, Rex1bd, Rexo2, Rfk, RGD1564906, RGD1565157, Rnasek, Rnf139, Rpl10, Rpl10a, Rpl23, Rps10,
Rps19, Rps20, Rpsa, S100a16, Sccpdh, Sdcbp, Sec23b, Selenbp1, Selenof, Selenop, Serpina10, Skic8, Slc22a1, Slc22a18, Slc25a20, Slc25a3, Slc27a2, Slc2a2, Slc3a2, Slc40a1, Slc48a1, Snrnp25, Sod1, Sod2, Srm,
Srsf5, Srxn1, Ssr2, Stard10, Stard7, Stbd1, Suclg1, Sult2a1, Tbce, Tcp1, Tfam, Tfrc, Timm10, Timm13, Timm23, Tm4sf4, Tmed2, Tmed9, Tmem14c, Tmem205, Tmem41a, Tpsb2, Trappc13, Trappc6a, Tsku,
Tspan12, Tuba1b, Tubb4b, Txn1, Ugdh, UGT1A6, Ugt2b15, Uqcrc2, Usp14, Usp5, Vdac2, Vdac3, Vegfa, Vmp1, Vps29, Zc3h15-ps3, Zwint

Down-regulated or lower (282):
C9h2orf69, Lman1, Slc22a7, Dio1, Cyp2e1, Adora3, Hacl1, Cd74, Wbp1l, Pxmp2, Ctdsp1, Flna, Crot, Tyrobp, RGD1561181, Cpb2, Gck, Prph, Hao2, Nupr1, Cyp1a2, Rps8, Acad8, Ang, LOC120101643,
Sds, Rpl29, Abhd2, Fgb, Ces1c, Cyp4f6, Slc25a25, Aif1, Rnase4, Hmga2, Carhsp1, Lrp1, Rdh16, Crem, Rcl1, Npc2, Abcc6, Vtn, Mrps5, C9, Stmn1, Atf3, Mocs1, Ube2b, C1qb,
Hadh, Pts, Herpud1, Tle5, Slpi, Pccb, RT1-Da, Sts, F10, Klf6, Htra1, Capn15, Fabp7, Emc3, RGD1565889, Tacr1, Inpp5d, Cdo1, Ldhal1, Cdc42, Cyp3a18, Slco2b1, Sert1, Ntmt1, Cfi,
Nr1h4, Apoe, Mfsd2a, Smad5, Snw1, Cnppd1, Baat, Khk, C3, Ldha, C1s, Nlgn2, Cyp2a2, Ier2, Fabp1, Ccdc80, Clpx, Amfr, Inhbe, Stat2, Cyp2c11, Gckr, Ppdpf, Sparc, Serpina3m,
Bri3, Fcgrt, Rps6, Mtarc1, Ypel3, Pck1, Bach1, Rps3a, Igfbp3, HSD3B, Cxxc5, Anpep, Cp, Son, Ca3, Ei24, Kynu, Ttn, Phlda3, Btg2, Clec4f, Dynlt3, Eef1b2, Rps17, Alas2,
Ctsl, Stac3, Cdh17, Rarres2, Sdc2, Glul, Csrp1, Plg, Pah, Napa, Upb1, Itih4, Ppp1r3c, Srrm2, Gnmt, Mtarc2, Glod5, Smim14, Ehhadh, Sumo3, A2m, Ephx2, Psme1, Nptxr, Rbp1,
C1qa, LOC685548, C1qc, Slc38a2, Acadm, Tmem256, Itih3, Wfdc2, Serpina3n, H1f0, Mgat3, Uqcrh, Rab29, Apoa5, Ibsp, Depp1, Serping1, Rnls, Oaf, Acadvl, Cela1, C4bpb, Lrrc42, Pttg1ip, Klf9,
Acadl, SULT1C1, Acta2, Jchain, Plekhb1, Mgat4b, Fetub, Stmp1, Pgap6, Tmed7, Dnase1l3, Ccl6, Apoc1, Hp, Tmem176a, Rpl32, Enpp2, Fahd2a, Pkig, Jtb, Cisd3, Pdia5, Grn, F5, Pitpnb,
Pnrc1, Asgr2, Alb, Map2k5, Vps51, Sc5d, Ghdc, Cnot2, Os9, Proc, C4bpa, C13h1orf115, Lipc, Ip6k1, Puf60, Nt5e, Col18a1, Dram2, Rps15, Serpina3c, Copz1, Echdc2, Rps11, Isca2, Pemt,
Cpt1a, Retsat, Pmvk, Zfp36l1, Egfr, Msrb1, Pnp, Aldh3a2, Slc19a2, Etfb, Tmem50a, Hrg, Tmem150a, Erp29, Txnip, Tst, Nrep, Cd302, Adipor2, Pklr, Eif5, Lypla2, Csad, Sephs2, Rpl6,
Spp2, Plpp3, C2, Tpt1, Fcna, Avpr1a, Acsl1, Gc, Usp38, St3gal6, Smagp, Rab17, Tsc22d1, Fmo1, Slc10a1, G6pc1, Plac8, Serpind1, Mat1a, Papss2, Amacr, Banf1, Mpc1, Sult1e1, Gbe1,
Pgrmc2, Cideb, Yipf1, Alad, Popdc2, Cxcl12, Ifrd1
